Organism: Homo sapiens
Source: CM4AI KOLF21J CRISPRi Gene Perturbation Atlas, Harmonizome

Up-regulated genes (241):
ABCC9, ABCG4, ACER1, ADAM18, ADGRB1, ADGRG3, ADGRG7, AGPAT2, AHSA1, ALPG, ANKRD33, ANKRD34B, ANXA10, APOBEC4, AQP1, ARID5B, ARMH2, ARSI, B4GALNT2, BATF2, BCL11B, BHLHE40, C1orf141, C1orf146, C1orf185,
C20orf173, C22orf39, C2orf78, CALR3, CASP5, CATIP, CBLN3, CCDC154, CCNO, CCR7, CD6, CDH10, CDIP1, CELF3, CENPW, CFAP100, CFAP65, CIDEA, CISH, CLCNKA, CLDN16, CLEC14A, CMTM5, COL16A1, COL22A1,
CPN2, CREG2, CWH43, DAO, DNMT3L, DPF2, DRD4, DTD2, DYDC1, ECM1, EXOC1L, EXOC5, F2, FGD2, FGF1, FGL1, FKBP4, FOXA2, FOXC1, FOXR1, FRG2C, FRK, FSHR, GADL1, GAREM1,
GATA6, GBA3, GJA4, GMFG, GOLGA8T, GPAT2, GPR17, GPR75, GSTT2B, H2BC1, H3C3, HBZ, HEXIM1, HORMAD1, HORMAD2, HRH4, HTRA4, IGFL3, IL17REL, IL23R, IL5RA, IRAG2, IRX4, ITGAL, ITPKA,
KANK4, KCNE2, KCNF1, KCNJ5, KCNRG, KCNS2, KIAA0232, KLF4, LAMB3, LAS1L, LCN12, LITAFD, LOC124906010, LRRC25, LRRC53, LRRC73, LUC7L3, LY6H, LY96, LZIC, MAGEA11, MAP3K4, MAPKAPK2, MARCOL, MGAM2,
MISP, MLANA, MLN, MORN5, MOS, MUC22, MYLK3, MYO15B, NBAS, NCAM2, NDUFA11, NEK10, NFKBIE, NPHS2, NRGN, NT5C1A, OAZ3, ODAPH, OPN1LW, OR14A16, OR4D2, OR7D2, OTC, PASD1, PCDHGA3,
PCDHGA4, PCDHGB5, PFN1, PHGR1, PKHD1L1, PKN1, PLA2G4E, PNMA6E, POU2AF1, POU4F1, PRLH, PROX2, PRR15L, PRR29, PRTN3, PSAPL1, PTGER2, RAG1, REM2, RGS21, RHAG, RHOV, RMP24, RNASE11, RNASE13,
RNF222, RNF26, ROPN1L, RPL26, RPS12, RPS14, RPS19BP1, SBK3, SCAF1, SCNN1A, SCNN1G, SELL, SELPLG, SEPTIN12, SERPINB9, SERTM1, SIX2, SLAMF1, SLC15A5, SLC25A31, SLC30A2, SLC35D3, SLC47A2, SLC6A20, SMLR1,
SMPX, SP7, SPAAR, SPDYC, SPHK1, SRP72, STAP1, STK39, SULT1A4, TAF9B, TAS1R1, TBPL2, TDRD9, TEX12, THBD, TIPIN, TMCO2, TMEM139, TMEM275, TNFSF10, TNS2, TPBGL, TRAPPC4, TRIM50, TRIM60,
TSSK1B, TTC16, TTC24, TTLL2, UBL5, UBQLNL, USP22, VDAC1, VMA21, VPREB3, VSX2, VWA3B, WEE2, WNT8B, XPNPEP2, ZBTB44

Silenced gene: ZNF557
